3hr cyclosporine A
Rattus norvegicus, Enrichr library TG GATES 2020

Set type: genes differentially expressed in rat or human cells and tissues after a compound
Resource: https://toxico.nibiohn.go.jp/english/

Genes (361):
Abracl, Acot3, Acp5, Adamts1, Adcy4, Adgre1, Adipor2, Ago1, Agtrap, Alas1, Alg2, Amn1, Anxa7, Ap1s2, Ap5z1, Apoa4, Appbp2, Arfgap3, Arhgap5, Arid5b, Arpp19, Arrdc3, Arsb, Atf4, Atl3,
Atp2b2, Atp8a1, Atxn7l1, Azin2, Bet1l, Bhlha15, Btg2, C11h3orf70, C12h12orf76, C13h1orf21, C18h18orf54, C2h1orf162, C5ar1, Camk2d, Camk2n1, Cavin2, Cblc, Ccdc134, Ccl21, Ccl4, Ccl5, Ccn2, Ccr5, Cd37, Cd4,
Cd47, Cd48, Cd53, Cd5l, Cd68, Cdc25b, Cdc42ep3, Cdc50b, Cebpd, Cep70, Cers6, Chrm5, Cks1b, Clca2, Clip2, Cmip, Commd7, Coq10b, Coro1a, Cotl1, Cped1, Cpsf6, Crat, Csf1r, Csnk1g3,
Ctla2a, Cux1, Cyp19a1, Cyp8b1, Dcp2, Dcun1d5, Ddhd1, Dhdds, Dlc1, Dnajb2, Dnajb9, Dnmt3a, Dock10, Dpy19l4, Dtx4, Dusp1, Edem1, Ednra, Ednrb, Eef1akmt2, Eef2k, Eepd1, Efcab7, Ehbp1l1, Eif1a,
Eif1b, Eif2ak3, Eif4e3, Eif4ebp3, Elovl6, Emp1, Entpd5, Erg28, Exo5, Exoc1, Exph5, Ext1, Fam180a, Fbxo33, Fcna, Fgf21, Fgl2, Filip1l, Fitm2, Fkbp2, Fmo3, Fry, Galnt2, Gask1b, Gcnt1,
Ggct, Gngt2, Gnpda1, Golph3l, Gpr137b, Grm8, Gsg1, Gzma, Hacd1, Herpud1, Hey1, Hpcal1, Hsd17b7, Hspa13, Hspb8, Hycc2, Ighe, Igtp, Il17ra, Il1a, Il6r, Irak2, Irf1, Irx1, Itga6,
Itgae, Itsn2, Jpt1, Elk3, Kcnj15, Kcnk5, Klf3, Knop1, Krt79, Lama3, Laptm5, Lbhd2, Lcp1, LOC100910424, LOC100912041, LOC102548988, LOC120102855, LOC501038, Loxl2, Lpin1, Lrif1, Lrrc8c, Lrrfip1, Lypd1, Mblac1,
Mcpt10, Mcur1, Mdc1, Med1, Mertk, Mettl2a, Mex3b, Mgat2, Mgll, Mical3, Mid1ip1, Mkrn1, Mplkip, E2f2, Mtap, Mtf2, Mybl1, Mylip, Nacc2, Nampt, Nckap1l, Ncor1, Ndufaf7, Nedd9, Nek6,
Nfe2l2, Nfkbia, Nfya, Nkd2, Nmnat2, Nol8, Nr0b2, Nrip1, Opa3, Osgin2, Otulinl, Pabpn1, Pak1, Palmd, Pard3, Patz1, Pdgfa, Pdgfrb, Per2, Phf6, Pigy, Pip4k2a, Pip4p2, Pitpnc1, Pkp1,
Pla2g2d, Pla2g4a, Pld3, Pld4, Plin2, Pltp, Pno1, Ppargc1b, Ppm1h, Ppp1r9b, Ppp2r1b, Praf2, Prkcb, Prkdc, Prkra, Psd3, Psmc6, Pter, Ptn, Purg, Pxdn, Pycard, Pycr3, R3hdm2, Rab11a,
Rab32, Rad18, Ramp2, Rasgef1b, Rasgrp2, Rbm47, Rbms1, Rchy1, Rcn1, Retreg1, Rexo1, Rhbdf1, Ripk3, Rnf123, Rnf138, Rnf207, Rps6ka3, Rps6ka5, Rtn4rl1, Rundc3a, S100pbp, Scaf11, Scd, Sdc3, Sds,
Sec23b, Sec24b, Serpinb6b, Setd5, Sgk1, Shisa3, Slc15a3, Slc25a15, Slc25a24, Slc25a25, Slc35a5, Slc4a7, Slc5a3, Slc8a1, Slu7, Smad3, Smad7, Smtn, Snx27, Sp2, Spart, Spic, Spire1, Srd5a3, Srpk3,
Srsf10, Ssc4d, Ston2, Sv2b, Swsap1, Syf2, Tagln2, Tbc1d9, Tbl1x, Tbl1xr1, Tcaim, Tcf23, Tcf7l1, Terf2, Tfec, Tfrc, Thbd, Ticam1, Timp2, Tjp3, Tlr4, Tmed3, Tmem164, Tmem263, Tmem39a,
Tmem74b, Tmpo, Tmtc1, Tnfaip3, Tnfaip8, Tnfaip8l2, Tnfrsf11b, Tpd52, Tpm3, Trim47, Trmt61a, Tstd2, Ube2b, Ube2d1, Ube2e3, Ubtd2, Unc93b1, Vamp2, Vav2, Vim, Vnn1, Wipf1, Wnt2, Wwc1, Xcl1,
Zbtb34, Zbtb38, Zbtb4, Zeb2, Zfhx3, Zfp36l2, Zfp536, Zfp691, ZFP740, ZNF436, Znrf2
